Gene set: LJP009 PC3 24H-KIN001-220-10
Species: Homo sapiens
Database: Enrichr library LINCS L1000 Chem Pert
Set type: genes differentially expressed after treatment with a drug or compound
Resource: https://clue.io/

Up-regulated or higher (33):
POU4F1, VDAC1, GADD45B, NNMT, SRGN, ME1, CHST15, ABCC5, CXCL3, ACKR3, CXCL2, HMOX1, CXCL8, CXCL1, RGS1, GALNT1, H2BC12, SLC7A1, H2BC12L, DNAJC6, PFKFB3, GPRC5A, IGLL1, ABCG1, LCN2,
SAT1, SQSTM1, DLC1, CCN1, TCF4, NOTCH1, CHIC2, REG1B

Down-regulated or lower (40):
ABCC4, AGR2, BEX3, CAMK2N1, CDC42EP4, CFI, CLEC2B, CORO1A, CRIP1, DDX3Y, ECHDC2, EXOSC4, FRZB, FXYD6, G0S2, GATA3, GSN, HMGA2, HP, HPGD, IFI35, IL6ST, KDM5D, KRT19, LCP1,
MEIS1, NIBAN1, NREP, PAK1, PRKAR2B, PSMB8, PSMB9, RNASE4, S100A4, SCGB2A2, SERPINF1, SERPING1, TCEAL9, WFDC2, ZNF274
